# fusaric acid-3245

Organism: Homo sapiens
Source: Harmonizome dataset CMAP Signatures of Differentially Expressed Genes for Small Molecules
Set type: small molecule perturbation
Association: gene-small molecule associations by differential expression of gene following small molecule perturbation
Measurement: gene expression by microarray

Increased expression (100):
F3, MARK4, VPS50, INO80D, PIGC, MTSS2, ASAP3, DMPK, REM1, DCAF1, ZFPL1, SEMA3F, LLPH, SUPT5H, PPP1R37, TAS2R7, MXD4, NANOG, SCAPER, SOAT2, IMPG2, ZNF34, SRF, SF3B3, PARVB,
ARVCF, MOCS1, DYRK1A, KLHL25, RNF126P1, FBXO4, ABCC2, RGS12, VPS37C, SAFB, MAP2K7, TMEM45A, LRRFIP1, ALPK1, CLTA, KCNK12, GLRA1, RARA, CDH8, XRCC6, YTHDC2, GABBR2, BCAT1, LTBP4, UPF3A,
SCAND2P, BAHCC1, MAPK7, NPC1, C22orf46P, JUN, CACNB2, CCL19, SFI1, FLJ22184, CD52, CLSTN2, IRF2BP1, HAB1, COL6A1, TAF1C, PDE8B, WHRN, TRIB2, STON1, MEAK7, IFT54, CYP3A5, PAX5, GPER1,
BAIAP3, BHLHE41, SYT12, RBFOX1, FARP1, VCL, INHBE, BTF3P11, HIVEP3, FGL2, ADGRL1, SYMPK, RAB3IL1, COPZ2, VLDLR, PLPPR1, POLR2A, CASP10, NR2F1, HCFC1, BHLHE40, CDC14A, EYA2, AHCYL1, MARS1

Decreased expression (98):
- ACSF2 (acyl-CoA synthetase family member 2)
- ALDOC (aldolase, fructose-bisphosphate C)
- ANKFY1 (ankyrin repeat and FYVE domain containing 1)
- ARHGDIB (Rho GDP dissociation inhibitor beta)
- ARRB1 (arrestin beta 1)
- BPGM (bisphosphoglycerate mutase)
- BRIP1 (BRCA1 interacting DNA helicase 1)
- BSG (basigin (Ok blood group))
- C1orf56 (chromosome 1 open reading frame 56)
- CABYR (calcium binding tyrosine phosphorylation regulated)
- CCDC51 (coiled-coil domain containing 51)
- CCNL2 (cyclin L2)
- CEP85 (centrosomal protein 85)
- CHMP6 (charged multivesicular body protein 6)
- CNKSR1 (connector enhancer of kinase suppressor of Ras 1)
- COMMD10 (COMM domain containing 10)
- CRIP2 (cysteine rich protein 2)
- CWF19L1 (CWF19 like cell cycle control factor 1)
- DBNDD1 (dysbindin domain containing 1)
- DDA1 (DET1 and DDB1 associated 1)
- DGCR11 (DiGeorge syndrome critical region gene 11)
- EDC3 (enhancer of mRNA decapping 3)
- EFNA3 (ephrin A3)
- EHHADH (enoyl-CoA hydratase and 3-hydroxyacyl CoA dehydrogenase)
- EXOC5 (exocyst complex component 5)
- FGGY (FGGY carbohydrate kinase domain containing)
- FNTB (farnesyltransferase, CAAX box, subunit beta)
- FUZ (fuzzy planar cell polarity protein)
- GATC (glutamyl-tRNA amidotransferase subunit C)
- GDAP1 (ganglioside induced differentiation associated protein 1)
- GDE1 (glycerophosphodiester phosphodiesterase 1)
- GFUS (GDP-L-fucose synthase)
- GNA13 (G protein subunit alpha 13)
- GPR19 (G protein-coupled receptor 19)
- GPX2 (glutathione peroxidase 2)
- GTF2I (general transcription factor IIi)
- GTF3C4 (general transcription factor IIIC subunit 4)
- GTPBP2 (GTP binding protein 2)
- GUF1 (GTP binding elongation factor GUF1)
- IKZF5 (IKAROS family zinc finger 5)
- INPP5K (inositol polyphosphate-5-phosphatase K)
- IREB2 (iron responsive element binding protein 2)
- KCTD20 (potassium channel tetramerization domain containing 20)
- KLHL21 (kelch like family member 21)
- KLK5 (kallikrein related peptidase 5)
- KMT5A (lysine methyltransferase 5A)
- LINC00339 (long independently transcribed non-coding RNA 339)
- LINS1 (lines homolog 1)
- LSM14B (LSM family member 14B)
- MAGEF1 (MAGE family member F1)
- MBTPS2 (membrane bound transcription factor peptidase, site 2)
- MCAT (malonyl-CoA-acyl carrier protein transacylase)
- MCRS1 (microspherule protein 1)
- METTL16 (methyltransferase 16, RNA N6-adenosine)
- MINDY1 (MINDY lysine 48 deubiquitinase 1)
- MINDY3 (MINDY lysine 48 deubiquitinase 3)
- MPDU1 (mannose-P-dolichol utilization defect 1)
- MTNAP1 (mitochondrial nucleoid associated protein 1)
- NR1D2 (nuclear receptor subfamily 1 group D member 2)
- OR7E47P (olfactory receptor family 7 subfamily E member 47 pseudogene)
- OSGEPL1 (O-sialoglycoprotein endopeptidase like 1)
- P2RX4 (purinergic receptor P2X 4)
- PARD6A (par-6 family cell polarity regulator alpha)
- PCOLCE2 (procollagen C-endopeptidase enhancer 2)
- PIGL (phosphatidylinositol glycan anchor biosynthesis class L)
- PLA2G10 (phospholipase A2 group X)
- PLEKHM2 (pleckstrin homology and RUN domain containing M2)
- PLPP2 (phospholipid phosphatase 2)
- PSENEN (presenilin enhancer, gamma-secretase subunit)
- PTBP2 (polypyrimidine tract binding protein 2)
- R3HCC1L (R3H domain and coiled-coil containing 1 like)
- RAC3 (Rac family small GTPase 3)
- SCYL2 (SCY1 like pseudokinase 2)
- SH3GLB2 (SH3 domain containing GRB2 like, endophilin B2)
- SND1-IT1 (SND1 intronic transcript 1)
- SPAG4 (sperm associated antigen 4)
- SPR (sepiapterin reductase)
- SPSB1 (splA/ryanodine receptor domain and SOCS box containing 1)
- TAGLN (transgelin)
- TECR (trans-2,3-enoyl-CoA reductase)
- TMEM177 (transmembrane protein 177)
- TNFRSF12A (TNF receptor superfamily member 12A)
- TOP6BL (TOP6B like initiator of meiotic double strand breaks)
- TPRA1 (transmembrane protein adipocyte associated 1)
- TRAF2 (TNF receptor associated factor 2)
- TRAPPC11 (trafficking protein particle complex subunit 11)
- TSPAN1 (tetraspanin 1)
- UNC119 (unc-119 lipid binding chaperone)
- USB1 (U6 snRNA biogenesis phosphodiesterase 1)
- WDR46 (WD repeat domain 46)
- YIPF5 (Yip1 domain family member 5)
- ZFYVE21 (zinc finger FYVE-type containing 21)
- ZMAT5 (zinc finger matrin-type 5)
- ZNF211 (zinc finger protein 211)
- ZNF250 (zinc finger protein 250)
- ZNF510 (zinc finger protein 510)
- ZNF665 (zinc finger protein 665)
- ZW10 (zw10 kinetochore protein)
